Organism: Homo sapiens
Source: Enrichr library RNAseq Automatic GEO Signatures Human
Set type: genes differentially expressed between conditions of a GEO RNA-seq study

Up-regulated or higher (250):
PML, CTSD, PRR15L, SYNGR3, GPRC5C, LAMA5, LY6D, SP110, LY6E, RCSD1, CLMN, MAOA, ZNF503, RBPMS, MX2, EXOC3L4, APOL3, CFB, ZNF385A, BIRC3, ACSL5, APOL6, UNC5B, IFI44L, KRT15,
PSMB10, SAMD9L, CEBPD, IRF1, ZBTB7B, PLAAT4, SLFN5, VILL, CXCL16, SLC16A7, HELZ2, FOXJ1, PARP14, PEG10, BSPRY, ASS1, NECAB3, GALK1, SMIM11B, SHISA5, IL22RA2, DTX3L, CAVIN2, TRIM14, TMPRSS4,
SNCG, WNT7B, LAMP3, ABCC2, PSMB9, CDK18, LGALS9C, DDX60, CDH5, STAT1, ISG15, TSPAN1, AQP3, NINJ1, PIM3, LCN2, PC, APOL1, AGR2, MUC20, CMPK2, EHF, MUC4, VAV3, TMPRSS13,
PLSCR1, CLDN7, IFITM1, IL7, IFI6, MAB21L4, NFIX, SPNS2, SERPINB1, AMOT, ADGRF1, PADI2, PTGES, TAPBP, TAP1, PNPT1, NKX2-8, GCLC, ETV7, PSMB8, OAS3, SUSD3, RAB17, PSCA, RELN,
CAT, SCNN1A, FGFR3, TXNRD1, MUC1, PLAT, IFITM3, TRPM4, NGFR, MALL, PRSS22, UGDH, CPAMD8, GLIPR2, LGALS9, IKZF2, IDH1, EPN3, SOX13, PARP9, SECTM1, SAMD9, IFI35, NFKB2, FXYD3,
RINL, RNF39, TNNC1, LGALS9B, TAP2, XAF1, CFI, CXCL17, IFI44, ZNF436, EFEMP1, PRR5L, STC2, GBP1, SLFN11, SULT2B1, CD82, CSF1, OAS2, B2M, SHFL, PTPRU, ZC3H12A, OAS1, CALB2,
MKNK2, LRG1, NLRC5, SULT1A3, MAP3K5, TP53I11, AC234582.1, RAB26, LAP3, SEMA3F, IFNGR1, ADIRF, COQ8A, FRAT2, ADGRG6, CEBPA, IFT172, UNC93B1, ATOH8, CITED2, ERAP2, ALDH3A1, TAPBPL, MMRN2, TLR3,
C3, CUEDC1, CHKA, CHCHD10, KYNU, MAL2, PAPSS2, PTAFR, TNFSF13, KRT4, CTSS, EPB41L1, SIX4, IRF9, UBE2L6, TMEM125, IKBKE, ELF3, ADH1C, PKDCC, BST2, IL15RA, PRSS8, CDC42BPG, SLC15A3,
TRIM31, TMC4, UBA7, SLC25A23, EPGN, SAMHD1, ACSL1, STEAP1, MVP, TJP3, FOXA1, ADAR, TRIM22, DLK2, MXD4, PARP10, TPRN, CYP1B1, ABCC10, ARHGAP23, CXCR2, CYP1A1, GGT6, EVA1C, INSYN1,
TP73, IFIH1, A4GALT, OSGIN1, FUT8, PCDH1, GPD2, ALDH3B1, REPIN1, CYB5A, EDN2, RTP4, ASPH, LAMB1, HID1, PELI2, IFI27, CORO1A, VGLL1, RIGI, IFI16, COMTD1, SP6, GAL3ST2, TNFAIP2

Down-regulated or lower (250):
AHNAK2, PXDC1, PEAR1, COL4A2, CSF1R, HSPB3, PTGFRN, TGFB1, IER3, DAAM1, S100A10, S100A2, FLRT2, AXL, CORO6, FSTL3, KRT17, BHLHE40, TUBB3, ARHGEF18, VAV2, CAV1, SNAI2, MYO7B, FAP,
KRT81, ULK1, RRAS, DKK1, SPOCD1, PINK1, PLAUR, UPP1, GALNT2, SPECC1, PROC, ZNF704, ITGB4, BDKRB1, SCD5, NKX1-2, ADGRG1, SLC7A8, PHLDB1, GABRQ, DOCK2, AREG, COL12A1, MYADM, SLC22A1,
CYP24A1, SEMA5A, IVL, TPM1, MYEOV, SFN, GDF1, SHISAL1, FOSL1, CPZ, FABP5, LAMC2, SRI, MFAP2, CDA, VMP1, PTHLH, ELFN2, JUN, CNTNAP2, KRT6B, SMAD7, KIF3C, FSD1, TIMP3,
TPM4, TMBIM1, TRNP1, PHLDB2, ZDHHC2, CDKN1A, NEFL, SOWAHC, RAB32, KANK4, FURIN, GJB5, BMERB1, TLL1, DLX1, SMTN, FUZ, LTBP3, SKIL, ITGB5, SIRPA, DNMT3B, COL17A1, TGFBI, LMO1,
LPCAT1, FABP4, UAP1, CH507-42P11.8, GJB3, ARSI, CARD10, PMEPA1, FN1, TUBB2A, ADAMTS15, MATN2, GLI2, ZP3, USP40, TSPAN15, CREG2, NFATC1, NIBAN1, SLC16A2, CYP26A1, MGLL, MMP1, RUNX1, DLX2,
GPR68, ARID3A, PCSK1N, F3, FLNB, PRSS23, CYP26B1, C1QL1, SLC1A4, POLR1G, CAVIN3, AMIGO2, TCHHL1, CCN1, FSTL1, KIRREL1, CSRP2, FGF2, FHL2, MARCHF3, BEGAIN, PLEK2, SULF2, ITGAV, NRG1,
EN1, LBH, AKAP12, FZD10, RPS6KA2, DST, PITPNC1, GLIPR1, HTRA1, NEDD9, DCBLD1, KPNA7, SAMD11, PDLIM7, FERMT2, KLF7, KIFC3, SLC2A5, TP53I3, TNC, LYPD1, PPP1R13L, FZD1, ACTN1, MMP2,
IVNS1ABP, THSD1, WNT7A, WDR25, KRT75, CD44, ITGA1, SDR9C7, ITGA5, AFAP1L1, KRT7, HSPA2, PDGFA, STON2, IGFBP7, C1orf116, RHOBTB2, DNAJB2, MIMS2, MAP1B, NDRG1, RDH16, DMBX1, CDH2, CYTH1,
ARL4A, ETV5, RFLNB, MT1X, TMSB10, TAGLN, HMOX2, VIPR1, TUBA4A, PRDX4, THBS1, COL7A1, AMTN, ANKRD1, COL16A1, COL5A1, BNC1, CAVIN1, TNFRSF21, KRT6A, LOXL2, MYL6, TMCC2, CALD1, CCN2,
EVA1A, HSPB1, HAS3, ALDH1A3, KRT80, C5orf46, CFAP251, MYO1E, RAI14, HOMER3, SOX4, MAP2, CSDC2, UBASH3B, FZD2, CRYAB, KLC3, SERPINE1, BMF, SERPINB7, CH507-9B2.4, IRS1, CLTB, ACKR3, ITGA6

Gene set: H1609088 Human Rna-Sequencing GSE121995 1
Study: GSE121995
